Organism: Homo sapiens
Source: Harmonizome dataset Tahoe Therapeutics Tahoe 100M Perturbation Atlas
Set type: drug perturbation
Association: gene-drug perturbation associations by differential expression of gene following drug perturbation
Measurement: gene expression by RNA-seq

Increased expression (100):
- IGFBP3 (insulin like growth factor binding protein 3)
- HSP90AB1 (heat shock protein 90 alpha family class B member 1)
- AKAP12 (A-kinase anchoring protein 12)
- FN1 (fibronectin 1)
- CD109 (CD109 molecule)
- HILPDA (hypoxia inducible lipid droplet associated)
- NUP58 (nucleoporin 58)
- RBPJ (recombination signal binding protein for immunoglobulin kappa J region)
- UBR5 (ubiquitin protein ligase E3 component n-recognin 5)
- SFTPA2 (surfactant protein A2)
- KMT2C (lysine methyltransferase 2C)
- HIVEP3 (HIVEP zinc finger 3)
- FMNL2 (formin like 2)
- ENO1 (enolase 1)
- IGFBP5 (insulin like growth factor binding protein 5)
- NAMPT (nicotinamide phosphoribosyltransferase)
- HSP90B1 (heat shock protein 90 beta family member 1)
- RNF145 (ring finger protein 145)
- FTH1 (ferritin heavy chain 1)
- COPA (coat protein complex I subunit alpha)
- ASPH (aspartate beta-hydroxylase)
- EGLN1 (egl-9 family hypoxia inducible factor 1)
- EEF2 (eukaryotic translation elongation factor 2)
- ATP2B1 (ATPase plasma membrane Ca2+ transporting 1)
- PHF21A (PHD finger protein 21A)
- ADM (adrenomedullin)
- KIRREL1 (kirre like nephrin family adhesion molecule 1)
- PRELID2 (PRELI domain containing 2)
- PGK1 (phosphoglycerate kinase 1)
- ZNF292 (zinc finger protein 292)
- PDK3 (pyruvate dehydrogenase kinase 3)
- ATP1A4 (ATPase Na+/K+ transporting subunit alpha 4)
- RNASE12 (ribonuclease A family member 12 (inactive))
- YWHAG (tyrosine 3-monooxygenase/tryptophan 5-monooxygenase activation protein gamma)
- SSBP3 (single stranded DNA binding protein 3)
- KTN1 (kinectin 1)
- MT2A (metallothionein 2A)
- PPFIBP1 (PPFIB scaffold protein 1)
- FBXO7 (F-box protein 7)
- CHSY1 (chondroitin sulfate synthase 1)
- PLIN2 (perilipin 2)
- ARRDC3 (arrestin domain containing 3)
- CCNL1 (cyclin L1)
- VEGFA (vascular endothelial growth factor A)
- BHLHE40 (basic helix-loop-helix family member e40)
- TPR (translocated promoter region, nuclear basket protein)
- PDIA3 (protein disulfide isomerase family A member 3)
- DDIT4 (DNA damage inducible transcript 4)
- ZNF638 (zinc finger protein 638)
- VGF (VGF nerve growth factor inducible)
- PLOD2 (procollagen-lysine,2-oxoglutarate 5-dioxygenase 2)
- MACF1 (microtubule actin crosslinking factor 1)
- CENPF (centromere protein F)
- SRRM2 (serine/arginine repetitive matrix 2)
- ZFP36 (ZFP36 zinc finger CCCH-type)
- P4HA1 (prolyl 4-hydroxylase subunit alpha 1)
- B2M (beta-2-microglobulin)
- RPL3 (ribosomal protein L3)
- UAP1 (UDP-N-acetylglucosamine pyrophosphorylase 1)
- LEF1 (lymphoid enhancer binding factor 1)
- PPP1R15A (protein phosphatase 1 regulatory subunit 15A)
- TAC4 (tachykinin precursor 4)
- APLP2 (amyloid beta precursor like protein 2)
- TANC2 (tetratricopeptide repeat, ankyrin repeat and coiled-coil containing 2)
- CANX (calnexin)
- PTMS (parathymosin)
- SPRED1 (sprouty related EVH1 domain containing 1)
- PPME1 (protein phosphatase methylesterase 1)
- SOX10 (SRY-box transcription factor 10)
- KDM3A (lysine demethylase 3A)
- TMEM178B (transmembrane protein 178B)
- SPTBN1 (spectrin beta, non-erythrocytic 1)
- CTNNA1 (catenin alpha 1)
- ERRFI1 (ERBB receptor feedback inhibitor 1)
- ZYX (zyxin)
- PDIA4 (protein disulfide isomerase family A member 4)
- NLGN1 (neuroligin 1)
- MLEC (malectin)
- MIDEAS (mitotic deacetylase associated SANT domain protein)
- NBAS (NBAS subunit of NRZ tethering complex)
- SMG1 (SMG1 nonsense mediated mRNA decay associated PI3K related kinase)
- RAB8B (RAB8B, member RAS oncogene family)
- PCBP2 (poly(rC) binding protein 2)
- SERPINA3 (serpin family A member 3)
- HNRNPA1 (heterogeneous nuclear ribonucleoprotein A1)
- AFAP1 (actin filament associated protein 1)
- UBA6 (ubiquitin like modifier activating enzyme 6)
- CABIN1 (calcineurin binding protein 1)
- RNF24 (ring finger protein 24)
- SLK (STE20 like kinase)
- TMF1 (TATA element modulatory factor 1)
- YBX1 (Y-box binding protein 1)
- NFE2L1 (NFE2 like bZIP transcription factor 1)
- TNFRSF19 (TNF receptor superfamily member 19)
- HIVEP2 (HIVEP zinc finger 2)
- NPM1 (nucleophosmin 1)
- MANBA (mannosidase beta)
- BRD2 (bromodomain containing 2)
- RCOR1 (REST corepressor 1)
- FRMD6 (FERM domain containing 6)

Decreased expression (100):
GAPDH FMN1 SCD ACTG1 VIM HSPA5 IER3 MAGI2 NPC1 UBE2H NPAS2 INSIG1 PTCHD4 CUX1 TMTC2 GDF15 EGR1 RPLP1 DCBLD2 MKLN1 CPED1 GNAS SRPK2 RHEB RPLP0
PABPC1 ACSL3 GPC6 S100A6 FUS RAB7A ZBTB20 CALU ARL6IP1 IFI16 SLC25A36 FRMD5 TPT1 COG5 TMSB10 DENND1A LOC112694756 ADNP BRAF CTSD HMCN1 TPD52 EHBP1 TAS2R14 EPS8
CAMK2D NAV3 LYST ATF6 MDM2 PNRC1 TNRC6B ACTN4 AHNAK ANKIB1 PFKFB4 ANKRD28 NHSL1 ABL2 IMMP2L SEMA3A CDK14 ANKRD17 LMNA BAIAP2L1 ARIH1 HLA-B LPP ZMYND8 EXOC4
INPP5F BMPR2 S100A10 PAX3 ERO1A IFRD1 COL19A1 HMGCS1 NCOA7 RPL35A NAV1 SNCA POTEF PTPRG TLE4 JMJD1C BPTF OSMR S100A9 RPS24 WWTR1 SMURF1 SCFD2 VCL RAP1B

Set: Osimertinib (mesylate)_C32
Osimertinib (mesylate) perturbation in C32 cell line (Tahoe Therapeutics)
